BRD-K63151507_-666_A375_6.0_h_10.0_um
Homo sapiens, Harmonizome dataset LINCS L1000 CMAP Signatures of Differentially Expressed Genes for Small Molecules

Set type: small molecule perturbation
Association: gene-small molecule associations by differential expression of gene following small molecule perturbation
Measurement: gene expression by L1000 assay

Increased expression (14):
1060P11.3, ANXA6, ASCL1, BCL6, FTH1, HEBP1, HMOX1, IRS2, OLFM1, PVALB, RETREG1, SCNN1A, SLC2A5, TXNRD1

Decreased expression (15):
- CDC42 (cell division cycle 42)
- CEACAM1 (CEA cell adhesion molecule 1)
- DCK (deoxycytidine kinase)
- EPHA3 (EPH receptor A3)
- FLRT2 (fibronectin leucine rich transmembrane protein 2)
- HEPH (hephaestin)
- MGP (matrix Gla protein)
- OLFM4 (olfactomedin 4)
- PKIG (cAMP-dependent protein kinase inhibitor gamma)
- PMP22 (peripheral myelin protein 22)
- REG1A (regenerating family member 1 alpha)
- REG1B (regenerating family member 1 beta)
- SPP1 (secreted phosphoprotein 1)
- TCF4 (transcription factor 4)
- ZEB1 (zinc finger E-box binding homeobox 1)
